# Quinapril-2500 mg/kg in CMC-Rat-Kidney-3d

Organism: Rattus norvegicus
Source: Enrichr library DrugMatrix
Set type: genes differentially expressed in rat or human cells and tissues after a compound
Resource: https://ntp.niehs.nih.gov/drugmatrix/

Up-regulated or higher (279):
Abcb6, Abhd17c, Acaa1b, Acaa2, Acadvl, Actl6a, Adi1, Adora3, Agrn, Ahcy, Akr1b1, Ankrd13c, Anxa1, Arl1, Armcx3, Atg16l1, Atp1b1, Atp5f1d, Atp5mc2, Atp5mc3, Babam2, Bola1, C18h18orf32, C1h11orf58, C5h1orf210,
Calm3, Ccdc12, Cdc50a, Cdh1, Cdk1, Cebpd, Cib1, Cipc, Cldn3, Clk4, Cmbl, Cmpk1, Cog2, Col6a3, Comt, Cops4, Cops9, Cox14, Cox19, Cpt1a, Crem, Csde1, Cstb, Ctla2a, Ctnnal1,
Ctsf, Ctsl, Cul3, Cxcl10, Cxcl11, Cyp51, Dab2ip, Dcn, Dctpp1, Ddi2, Ddx27, Decr1, Dennd6a, Depp1, Diaph1, Dnaja2, Dnajc15, Dnpep, Dohh, Dusp11, Dync1li2, Echdc2, Eif2s1, Eif2s2, Eif3g,
Eif3h, Eif4a1, Eif5, Emc10, Emc2, Emc3, Entpd4, Epb41l5, Eps8, Erlin1, Etf1, Fahd1, Fahd2a, Fam98a, Fbxw5, Fgf9, Fgl2, Fhl1, Fkbp5, Flna, Fmc1, Gadd45gip1, Gda, Gdi2, Gemin6,
Glyatl2, Grpel1, Gsta2, Gsta3, Gstp1, H1f0, Habp4, Hadh, Hao2, Hmga2, Hmgn1, Hprt1, Hspa8, Igfbp2, Ing4, Inmt, Ipo7, Itm2c, Itpa, Itprid2, Kcna2, Kgd4, Khk, Kifc1, Klf9,
Klk1b3, Krt7, Lamp1, Lcn2, Ldha, Ldhal1, Lias, Lsm5, Ltap1, Macroh2a1, Mat2b, Mcrip2, Mdh2, Mgmt, Mif, Minpp1, Mmp11, Mmp2, Mrpl16, Mrpl17, Mrpl28, Mrpl32, Mrpl43, Mrpl9, Mrps25,
Mrps33, Mrps7, Msrb1, Nap1l4, Nat8f3, Naxd, Ndufa5, Ndufb11, Ndufb8, Nedd8, Nme1, Nob1, Nsmaf, Nsmce1, Nudt16l1, Nupr1, Odc1, Pck1, Pebp1, Per1, Pfdn1, Phb2, Pkp2, Pmvk, Pnpla2,
Pnrc2, Ppfia4, Ppp1ca, Ppp1r1a, Prodh1, Psma5, Psma6, Psmb10, Psmb3, Psmb7, Psmc2, Psmd3, Psmd6, Psme1, Pttg1ip, Pxmp4, Rab17, Rarres2, Rbbp6, Rbis, Rbp1, Rela, Ren, Resf1, RGD1561181,
RGD1563521, RGD1564906, RGD1565157, Rhoc, Rin2, Rnf19a, Rnf7, Rpl10, Rpl12, Rpl23, Rpl39, Rpl6, Rpp14, Rps10, Rps11, Rps15, Rps19, Rps20, Rps6, Rpsa, S100a16, S100a4, Sar1b, Selenof, Selenoh,
Selenow, Sft2d2, Slc25a33, Slc25a4, Slc4a4, Ssr2, Taf11, Tagln, Tagln2, Tarbp2, Tbca, Tbce, Tes, Tfrc, Timm13, Timm8a1, Tmed10, Tmed7, Tmed9, Tmem134, Tmem147, Tmem14c, Tmem252, Tmem256, Tnfrsf12a,
Tns1, Tpm2, Trap1, Tsc22d4, Tsku, Ttc1, Tubb4b, Txn1, Txnip, Ubl3, Ubxn6, Ugdh, UGT1A6, Upb1, Upp1, Uqcc2, Urod, Use1, Usp5, Vegfa, Vps29, Washc3, Wbp2, Wdr11, Wfdc2,
Yipf1, Yipf5, Yrdc, Zeb1

Down-regulated or lower (321):
Tln1, Stard7, Rab29, Col4a5, Cyp2e1, Bkgd, Ybx1, Hipk1, Crat, Slc22a1, RT1-Da, Chchd3, Slc6a8, Ethe1, Bckdhb, Mrfap1, Mal2, Cyb5a, Fh, Ctdsp1, Nme2, Galnt11, Umod, Ankrd46, Calb1,
Eef1b2, Nedd4, Cycs, P4hb, Swi5, Akr7a3, Cfl1, Tpcn1, Snx3, Ppp2r1b, Hoga1, Ccni, Ccdc47, Rere, Glb1, Fxyd2, Pah, Fth1, Pgap6, Palm2akap2, Atp5pb, Pcbp1, Spp1, Anxa5, Lrp2,
Sod1, Degs1, Slc25a3, Acss2, Papss1, Fmo3, Pecr, Snrpel1, Smad5, Rab11b, Ehd1, Ces1c, Dusp3, Dmgdh, Cbx6, LOC103690178, Slc3a1, Ndrg1, Wnk1, Dgkg, Snw1, Pgk1, Uso1, Nid2, Anp32a,
Ctsc, Hsbp1, Rnf130, Hnrnpk, Ivns1abp, Lamtor4, Amacr, Sert1, Cyp4a8, Canx, Cxcl12, Mrps5, Dcxr, Popdc2, Sostdc1, Slc27a2, Hadhb, Rbpms2, Slc22a12, Eif4g2, Nit1, Pmpca, Mcee, Pacc1, Gstt3,
Ipmk, Ca2, Crtap, Irf7, Nudt4, Plau, Bach1, Rps8, Gatm, Ip6k1, Nrep, Perp, Hnmt, Pmm2, Sdhb, Acsm2, C1qbp, Thada, Clta, Tpt1, Eef2, Cox7b, Ddit4l, Vdac3, Dynll1,
Ddc, Ppp1cc, Hp1bp3, Ppp2cb, Rhot1, Atp6v1a, Nfe2l2, Plekhb2, Ypel3, Anapc5, Tmed2, Hspa5, Ccs, Pdia3, Etnk1, Rbbp7, Ndufb7, Cox5a, Slc25a10, Ptger3, Sdhd, Iah1, Esd, Myh9, Acta2,
Gclm, Fmo1, Pts, Acy1, Ezh1, Mrps24, Ndufb5, Echs1, Hacl1, Cnpy3, Serp1, Ndel1, Acox1, Gc, Mpc1, Septin4, Bcap31, Slc22a18, Sgta, Puf60, Egln1, Nxt1, Psat1, Rap1gap, Pgrmc1,
Selenop, Atp6ap2, Cltrn, Hibadh, Chpt1, Defb1, Slc25a30, Pi4ka, Mbd3, Scnm1, Slc38a2, Dhtkd1, Aadat, Rpl29, Prdx2, Btf3, Dek, Vkorc1, Cpd, Nme3, Abhd14b, Apoe, Amfr, Ldhb, Glul,
Tsc22d1, Ndufs7, Prdx1, Tff3, Tmem50b, Prph, Clp1, Pyroxd2, Fah, Ctsd, Gabarap, Akr1a1, Cnn3, Sparc, Gpx3, Gclc, G6pc1, Kiaa1191, Taldo1, Egf, Ugp2, Rb1, Ndufs2, Slc22a2, Suclg1,
Slco1a1, Cisd1, Tardbp, Fbp1, Enpep, Asic3, Nnt, Igfbp5, Irf2bpl, Ctnnbl1, Tmem183a, Agxt2, Idh3g, Cd99l2, Mgat3, Ndfip1, Copz1, Nlrp6, Nlgn2, Prlr, Fam120a, Nus1, Slc22a5, Sdcbp, Etfb,
Id2, Bckdk, Cxxc5, Cpq, Dio1, Sypl1, Cd63, Epcam, Tmpo, Immt, Grn, Adss2, Coa5, Eci3, Hsd11b2, Lamp2, Cisd3, Guk1, Atp1b3, Prelid1, Lactb2, Atp5f1c, Pabir1, Prodh2, Crym,
Nherf1, Ndufb10, Snn, Xylb, Vdac2, Xpo7, Wsb2, Park7, Tmbim6, G0s2, Ctbp1, Atp5po, Aspa, RGD1565889, Tacr1, Rida, Ctsh, Rps3a, Dlat, L3hypdh, Kank1, Maf, Fam20c, Herpud1, Osgin1,
Ibsp, Uqcrh, Cth, Dpp4, Ddx6, Itgb1, Mccc1, Psma1, Mpst, Map4k3, Ak3, Cdc42, Clpx, Sumo3, Ppfibp1, Acadm, Atp5f1a, Dstn, PTHR1, Smpd1, Cbs
